Gene set: CPC009 A549 24H-vorinostat-10.0
Species: Homo sapiens
Database: Enrichr library LINCS L1000 Chem Pert
Set type: genes differentially expressed after treatment with a drug or compound
Resource: https://clue.io/

Up-regulated or higher (89):
- ACOT9 (acyl-CoA thioesterase 9)
- AHCYL2 (adenosylhomocysteinase like 2)
- ALDH3A2 (aldehyde dehydrogenase 3 family member A2)
- ALG8 (ALG8 alpha-1,3-glucosyltransferase)
- AOX1 (aldehyde oxidase 1)
- ARHGDIA (Rho GDP dissociation inhibitor alpha)
- ATN1 (atrophin 1)
- C1QA (complement C1q A chain)
- CACNA1D (calcium voltage-gated channel subunit alpha1 D)
- CASQ2 (calsequestrin 2)
- CCKBR (cholecystokinin B receptor)
- CCNA1 (cyclin A1)
- CCND2 (cyclin D2)
- COCH (cochlin)
- DR1 (down-regulator of transcription 1)
- DSN1 (DSN1 component of MIS12 kinetochore complex)
- DST (dystonin)
- ELP4 (elongator acetyltransferase complex subunit 4)
- EPS8L1 (EPS8 signaling adaptor L1)
- FAM234B (family with sequence similarity 234 member B)
- FBXO24 (F-box protein 24)
- FLNA (filamin A)
- FRS2 (fibroblast growth factor receptor substrate 2)
- GHR (growth hormone receptor)
- HTR3A (5-hydroxytryptamine receptor 3A)
- HTR5A (5-hydroxytryptamine receptor 5A)
- HUNK (hormonally up-regulated Neu-associated kinase)
- HUS1 (HUS1 checkpoint clamp component)
- IFI44L (interferon induced protein 44 like)
- IGF2R (insulin like growth factor 2 receptor)
- IGHM (immunoglobulin heavy constant mu)
- IMPG1 (interphotoreceptor matrix proteoglycan 1)
- INF2 (inverted formin 2)
- ITGA4 (integrin subunit alpha 4)
- ITGA7 (integrin subunit alpha 7)
- ITPR1 (inositol 1,4,5-trisphosphate receptor type 1)
- KBTBD11 (kelch repeat and BTB domain containing 11)
- KIAA0753 (KIAA0753)
- KIF18B (kinesin family member 18B)
- KIF22 (kinesin family member 22)
- KLHL35 (kelch like family member 35)
- LMO4 (LIM domain only 4)
- MACO1 (macoilin 1)
- MAP2K2 (mitogen-activated protein kinase kinase 2)
- MEIS3P1 (Meis homeobox 3 pseudogene 1)
- MIS18A (MIS18 kinetochore protein A)
- MSX1 (msh homeobox 1)
- NBR1 (NBR1 autophagy cargo receptor)
- NCR3 (natural cytotoxicity triggering receptor 3)
- NEU2 (neuraminidase 2)
- NFIB (nuclear factor I B)
- NOTCH1 (notch receptor 1)
- NPRL3 (NPR3 like, GATOR1 complex subunit)
- NPTN (neuroplastin)
- NQO2 (N-ribosyldihydronicotinamide:quinone dehydrogenase 2)
- NR4A2 (nuclear receptor subfamily 4 group A member 2)
- NRXN2 (neurexin 2)
- PAGR1 (PAXIP1 associated glutamate rich protein 1)
- PATJ (PATJ crumbs cell polarity complex component)
- PGAM1 (phosphoglycerate mutase 1)
- PID1 (phosphotyrosine interaction domain containing 1)
- PLXNB2 (plexin B2)
- PNP (purine nucleoside phosphorylase)
- PPP6R1 (protein phosphatase 6 regulatory subunit 1)
- PRKX (protein kinase cAMP-dependent X-linked catalytic subunit)
- PRNP (prion protein (Kanno blood group))
- PTMA (prothymosin alpha)
- QKI (QKI, KH domain containing RNA binding)
- RANBP9 (RAN binding protein 9)
- RASA1 (RAS p21 protein activator 1)
- RELB (RELB proto-oncogene, NF-kB subunit)
- RFX1 (regulatory factor X1)
- RTN3 (reticulon 3)
- SEC63 (SEC63 protein translocation regulator)
- SEPTIN6 (septin 6)
- SOS2 (SOS Ras/Rho guanine nucleotide exchange factor 2)
- STUM (stum, mechanosensory transduction mediator homolog)
- SYNRG (synergin gamma)
- SYTL2 (synaptotagmin like 2)
- TAF7L (TATA-box binding protein associated factor 7 like)
- TAX1BP1 (Tax1 binding protein 1)
- TCP10L3 (t-complex 10 like 3 (pseudogene))
- TCP11L1 (t-complex 11 like 1)
- VCAM1 (vascular cell adhesion molecule 1)
- ZSCAN5A (zinc finger and SCAN domain containing 5A)
- ZWILCH (zwilch kinetochore protein)
- ZWINT (ZW10 interacting kinetochore protein)
- ZXDB (zinc finger X-linked duplicated B)
- ZXDC (ZXD family zinc finger C)

Down-regulated or lower (134):
- CDHR1 (cadherin related family member 1)
- AMIGO2 (adhesion molecule with Ig like domain 2)
- BHLHE40 (basic helix-loop-helix family member e40)
- DHDDS (dehydrodolichyl diphosphate synthase subunit)
- ACTN4 (actinin alpha 4)
- RFX5 (regulatory factor X5)
- ZP2 (zona pellucida glycoprotein 2)
- FN1 (fibronectin 1)
- CHL1 (cell adhesion molecule L1 like)
- CD81 (CD81 molecule)
- AKR1C1 (aldo-keto reductase family 1 member C1)
- BABAM2 (BRISC and BRCA1 A complex member 2)
- DUSP3 (dual specificity phosphatase 3)
- AKT3 (AKT serine/threonine kinase 3)
- CHD3 (chromodomain helicase DNA binding protein 3)
- EHMT1 (euchromatic histone lysine methyltransferase 1)
- MISP (mitotic spindle positioning)
- DEGS1 (delta 4-desaturase, sphingolipid 1)
- GMIP (GEM interacting protein)
- ZNHIT1 (zinc finger HIT-type containing 1)
- ZSCAN16 (zinc finger and SCAN domain containing 16)
- ATP6V1D (ATPase H+ transporting V1 subunit D)
- OXCT1 (3-oxoacid CoA-transferase 1)
- DHRS2 (dehydrogenase/reductase 2)
- EP300 (EP300 lysine acetyltransferase)
- ACSL5 (acyl-CoA synthetase long chain family member 5)
- DNAJC9 (DnaJ heat shock protein family (Hsp40) member C9)
- ACVR1 (activin A receptor type 1)
- FBXO11 (F-box protein 11)
- RBM15B (RNA binding motif protein 15B)
- FPGT (fucose-1-phosphate guanylyltransferase)
- ETHE1 (ETHE1 persulfide dioxygenase)
- NOSIP (nitric oxide synthase interacting protein)
- ZPBP (zona pellucida binding protein)
- GAPDH (glyceraldehyde-3-phosphate dehydrogenase)
- ANKRD12 (ankyrin repeat domain 12)
- APBB2 (amyloid beta precursor protein binding family B member 2)
- HLA-DMA (major histocompatibility complex, class II, DM alpha)
- AKT1 (AKT serine/threonine kinase 1)
- GDI2 (GDP dissociation inhibitor 2)
- MYL9 (myosin light chain 9)
- DSP (desmoplakin)
- DSCR4 (Down syndrome critical region 4)
- CPLANE1 (ciliogenesis and planar polarity effector complex subunit 1)
- ERAP1 (endoplasmic reticulum aminopeptidase 1)
- DNAJC4 (DnaJ heat shock protein family (Hsp40) member C4)
- POP4 (POP4 ribonuclease P/MRP subunit)
- PVRIG (PVR related immunoglobulin domain containing)
- LINC01558 (long intergenic non-protein coding RNA 1558)
- GATA3 (GATA binding protein 3)
- COPS8 (COP9 signalosome subunit 8)
- PMAIP1 (phorbol-12-myristate-13-acetate-induced protein 1)
- ADCY1 (adenylate cyclase 1)
- ATF4 (activating transcription factor 4)
- RAB3GAP1 (RAB3 GTPase activating protein catalytic subunit 1)
- AGER (advanced glycosylation end-product specific receptor)
- SMNDC1 (survival motor neuron domain containing 1)
- PRB1 (proline rich protein BstNI subfamily 1)
- ALDH6A1 (aldehyde dehydrogenase 6 family member A1)
- AQP8 (aquaporin 8)
- CASP3 (caspase 3)
- GNA11 (G protein subunit alpha 11)
- ASB1 (ankyrin repeat and SOCS box containing 1)
- FDFT1 (farnesyl-diphosphate farnesyltransferase 1)
- DUX1 (double homeobox 1)
- PTGS1 (prostaglandin-endoperoxide synthase 1)
- EIF1AX (eukaryotic translation initiation factor 1A X-linked)
- CSPG5 (chondroitin sulfate proteoglycan 5)
- ATP2C1 (ATPase secretory pathway Ca2+ transporting 1)
- JMJD6 (jumonji domain containing 6, arginine demethylase and lysine hydroxylase)
- POLD4 (DNA polymerase delta 4, accessory subunit)
- EML3 (EMAP like 3)
- CENPC (centromere protein C)
- GABRR2 (gamma-aminobutyric acid type A receptor subunit rho2)
- GP2 (glycoprotein 2)
- CRB1 (crumbs cell polarity complex component 1)
- RAC2 (Rac family small GTPase 2)
- CLN3 (CLN3 lysosomal/endosomal transmembrane protein, battenin)
- COL6A1 (collagen type VI alpha 1 chain)
- COL8A1 (collagen type VIII alpha 1 chain)
- DAXX (death domain associated protein)
- FUBP1 (far upstream element binding protein 1)
- CCL19 (C-C motif chemokine ligand 19)
- SKIC2 (SKI2 subunit of superkiller complex)
- SH3BP5 (SH3 domain binding protein 5)
- VPS72 (vacuolar protein sorting 72 homolog)
- ZNF839 (zinc finger protein 839)
- BCLAF1 (BCL2 associated transcription factor 1)
- AIMP2 (aminoacyl tRNA synthetase complex interacting multifunctional protein 2)
- B3GALT1 (beta-1,3-galactosyltransferase 1)
- GFER (growth factor, augmenter of liver regeneration)
- HROB (homologous recombination factor with OB-fold)
- DMAC2L (distal membrane arm assembly component 2 like)
- ARHGAP25 (Rho GTPase activating protein 25)
- USP14 (ubiquitin specific peptidase 14)
- UBE2L6 (ubiquitin conjugating enzyme E2 L6)
- LINC01565 (long independently transcribed non-coding RNA 1565)
- ERLIN1 (ER lipid raft associated 1)
- POLR1HASP (POLR1H antisense, pseudogene)
- CCL5 (C-C motif chemokine ligand 5)
- CASP10 (caspase 10)
- HHEX (hematopoietically expressed homeobox)
- AASDHPPT (aminoadipate-semialdehyde dehydrogenase-phosphopantetheinyl transferase)
- HAX1 (HCLS1 associated protein X-1)
- SATB1 (SATB homeobox 1)
- CHRNA4 (cholinergic receptor nicotinic alpha 4 subunit)
- ZYX (zyxin)
- ARF4 (ARF GTPase 4)
- PIGB (phosphatidylinositol glycan anchor biosynthesis class B)
- PSMC6 (proteasome 26S subunit, ATPase 6)
- ICA1 (islet cell autoantigen 1)
- ZZEF1 (zinc finger ZZ-type and EF-hand domain containing 1)
- EHD1 (EH domain containing 1)
- CENPM (centromere protein M)
- ADM (adrenomedullin)
- B3GAT1 (beta-1,3-glucuronyltransferase 1)
- TPD52L2 (TPD52 like 2)
- CCDC33 (coiled-coil domain containing 33)
- SLC25A16 (solute carrier family 25 member 16)
- CTNND1 (catenin delta 1)
- ZSCAN12 (zinc finger and SCAN domain containing 12)
- SHB (SH2 domain containing adaptor protein B)
- TMEM258 (transmembrane protein 258)
- TMCO1 (transmembrane and coiled-coil domains 1)
- FASTKD2 (FASTK mitochondrial RNA regulator 2)
- CFLAR (CASP8 and FADD like apoptosis regulator)
- ARF1 (ARF GTPase 1)
- CD47 (CD47 molecule)
- CASKIN2 (CASK interacting protein 2)
- ELK4 (ETS transcription factor ELK4)
- BLCAP (BLCAP apoptosis inducing factor)
- CDKN1C (cyclin dependent kinase inhibitor 1C)
- DPYD (dihydropyrimidine dehydrogenase)
- ARAP2 (ArfGAP with RhoGAP domain, ankyrin repeat and PH domain 2)
